Clotrimazole_SW 1088
Homo sapiens, Harmonizome dataset Tahoe Therapeutics Tahoe 100M Perturbation Atlas

Clotrimazole perturbation in SW 1088 cell line (Tahoe Therapeutics)

Set type: drug perturbation
Association: gene-drug perturbation associations by differential expression of gene following drug perturbation
Measurement: gene expression by RNA-seq

Increased expression (100):
HYCC1 VIM CDH13 AKAP9 EGFR NRXN3 ASPH RABGEF1 EXT1 ERRFI1 TMEM158 COL6A2 MAP4K4 ITGA2 PLOD2 AKAP12 SAMD4A SLC4A7 STC1 HMGA2 TMSB10 HSP90AB1 AGAP1 SERPINE1 SDC4
GLIS3 IMMP2L SEMA5A BACE2 RAI14 FNDC3A INTS6 VMP1 RND3 SPTBN1 NR3C1 ABL2 EHBP1 ANXA2 ZEB2 USP34 GOLGB1 FAM13A EXOC4 RPS19 ERBIN ZCCHC7 PPFIBP1 ETS1 RAB2A
ZC3HAV1 ALK ASAP1 COL6A3 MYO10 ARHGAP24 FRMD4A HNRNPH1 RICTOR WSB1 PTPRM SERPINE2 OSMR UBE3C CUL3 ZNF207 NUFIP2 PALM2AKAP2 DSCAM SON FBXW7 SQSTM1 ERO1A COL7A1 TSC22D1
ANTXR2 CLIP2 FBXW11 ATXN1 PIK3R3 PCM1 SPAG9 ZSWIM6 VEGFC FAF1 MYO9A ABLIM3 IGF2 PITPNC1 DHRSX MACF1 RALGAPB CAPZA1 VCL KTN1 RPS17 REV3L SLC5A3 PTK2 TRIO

Decreased expression (100):
- GAPDH (glyceraldehyde-3-phosphate dehydrogenase)
- SPARC (secreted protein acidic and cysteine rich)
- FN1 (fibronectin 1)
- COL1A1 (collagen type I alpha 1 chain)
- MT2A (metallothionein 2A)
- MAP1B (microtubule associated protein 1B)
- COL6A1 (collagen type VI alpha 1 chain)
- LGALS1 (galectin 1)
- POTEF (POTE ankyrin domain family member F)
- COL1A2 (collagen type I alpha 2 chain)
- PTMA (prothymosin alpha)
- KMT2E (lysine methyltransferase 2E (inactive))
- HSPA5 (heat shock protein family A (Hsp70) member 5)
- ACTG1 (actin gamma 1)
- IGFBP3 (insulin like growth factor binding protein 3)
- PKM (pyruvate kinase M1/2)
- MYH9 (myosin heavy chain 9)
- MIER1 (MIER1 transcriptional regulator)
- NUCKS1 (nuclear casein kinase and cyclin dependent kinase substrate 1)
- PDIA3 (protein disulfide isomerase family A member 3)
- CYP1B1 (cytochrome P450 family 1 subfamily B member 1)
- PTN (pleiotrophin)
- H3-3B (H3.3 histone B)
- IGFBP7 (insulin like growth factor binding protein 7)
- EGR1 (early growth response 1)
- TOP2A (DNA topoisomerase II alpha)
- CALR (calreticulin)
- LDHA (lactate dehydrogenase A)
- MKI67 (marker of proliferation Ki-67)
- ACTR2 (actin related protein 2)
- HMGB1 (high mobility group box 1)
- ZNF395 (zinc finger protein 395)
- TIMP3 (TIMP metallopeptidase inhibitor 3)
- ARL6IP1 (ARL6 interacting reticulophagy regulator 1)
- ITGB1 (integrin subunit beta 1)
- GOLPH3 (golgi phosphoprotein 3)
- IARS1 (isoleucyl-tRNA synthetase 1)
- P4HB (prolyl 4-hydroxylase subunit beta)
- BSG (basigin (Ok blood group))
- ITGA3 (integrin subunit alpha 3)
- NFIX (nuclear factor I X)
- NT5C2 (5'-nucleotidase, cytosolic II)
- HSP90B1 (heat shock protein 90 beta family member 1)
- ITCH (itchy E3 ubiquitin protein ligase)
- NDFIP1 (Nedd4 family interacting protein 1)
- FAM13B (family with sequence similarity 13 member B)
- F3 (coagulation factor III, tissue factor)
- CCNI (cyclin I)
- SSBP2 (single stranded DNA binding protein 2)
- SF3B3 (splicing factor 3b subunit 3)
- STAT1 (signal transducer and activator of transcription 1)
- WDPCP (WD repeat containing planar cell polarity effector)
- PABPC1 (poly(A) binding protein cytoplasmic 1)
- SCD (stearoyl-CoA desaturase)
- SKIC3 (SKI3 subunit of superkiller complex)
- EEF1A1 (eukaryotic translation elongation factor 1 alpha 1)
- AP2B1 (adaptor related protein complex 2 subunit beta 1)
- MAML2 (mastermind like transcriptional coactivator 2)
- FNBP1 (formin binding protein 1)
- TFDP2 (transcription factor Dp-2)
- MAP3K2 (mitogen-activated protein kinase kinase kinase 2)
- PHF21A (PHD finger protein 21A)
- HNRNPU (heterogeneous nuclear ribonucleoprotein U)
- PIAS1 (protein inhibitor of activated STAT 1)
- VGLL4 (vestigial like family member 4)
- CXCL3 (C-X-C motif chemokine ligand 3)
- TFG (trafficking from ER to golgi regulator)
- CALU (calumenin)
- SEPTIN7 (septin 7)
- AP3B1 (adaptor related protein complex 3 subunit beta 1)
- HMGB2 (high mobility group box 2)
- APOLD1 (apolipoprotein L domain containing 1)
- RPL9 (ribosomal protein L9)
- CKAP2 (cytoskeleton associated protein 2)
- SREBF2 (sterol regulatory element binding transcription factor 2)
- TANK (TRAF family member associated NFKB activator)
- USP33 (ubiquitin specific peptidase 33)
- RNASEH2A (ribonuclease H2 subunit A)
- TOMM7 (translocase of outer mitochondrial membrane 7)
- XPO1 (exportin 1)
- RPL28 (ribosomal protein L28)
- BNIP3L (BCL2 interacting protein 3 like)
- PPME1 (protein phosphatase methylesterase 1)
- SLC8A1 (solute carrier family 8 member A1)
- NRBP1 (nuclear receptor binding protein 1)
- PTPN14 (protein tyrosine phosphatase non-receptor type 14)
- NACA (nascent polypeptide associated complex subunit alpha)
- NCOA7 (nuclear receptor coactivator 7)
- PTMS (parathymosin)
- ANLN (anillin, actin binding protein)
- SCLT1 (sodium channel and clathrin linker 1)
- KIF5B (kinesin family member 5B)
- MARCHF6 (membrane associated ring-CH-type finger 6)
- TPX2 (TPX2 microtubule nucleation factor)
- GGNBP2 (gametogenetin binding protein 2)
- TMEM123 (transmembrane protein 123)
- WDR45B (WD repeat domain 45B)
- LCORL (ligand dependent nuclear receptor corepressor like)
- IBTK (inhibitor of Bruton tyrosine kinase)
- PCOLCE (procollagen C-endopeptidase enhancer)
